Set: CPC009 A549 6H-BRD-K01806521-10.0
Species: Homo sapiens
Database: Enrichr library LINCS L1000 Chem Pert
Set type: genes differentially expressed after treatment with a drug or compound
Resource: https://clue.io/

Up-regulated or higher (30):
ABHD2, ACTL7B, ACTL8, AMACR, AP3S2, ARID3B, ASGR2, BID, BUB1, CD44, CSNK1G1, DENR, EPB41L2, FUT9, GDI2, HGD, IFNA2, IPO9, NFIB, OLFML2B, PDS5A, RASA1, REX1BD, TMEM259, TRIB3,
VIPAS39, ZNHIT2, ZWILCH, ZXDB, ZXDC

Down-regulated or lower (49):
AKAP13, AMDHD2, AMHR2, ANGEL2, ASIC2, BRD3OS, CACNA1I, CALU, CD163, CD24, CDC16, CLN5, COPS8, CUL4B, DTNA, DTX2, ENOPH1, FERMT2, GCLC, GOLGA2, HAVCR1, HFE, HTR3A, HTR5A, IDUA,
IQSEC3, ITGA10, KAZALD1, KCNA2, KHDRBS3, LHFPL6, LOC220594, LONP2, LRCH1, MOG, NEUROG3, NPEPL1, NR4A2, P2RY13, PPP1R14B, PPP2R5D, PRY, PTMA, PYY, REEP4, RTN3, TAPBPL, TBC1D1, TRPV6
